# Sequencing-Based Crispri Resolves Drivers GSE127201 1

Organism: Homo sapiens
Source: Enrichr library RNAseq Automatic GEO Signatures Human
Set type: genes differentially expressed between conditions of a GEO RNA-seq study

Up-regulated or higher (250):
AADAT, ABCC4, ACKR3, ACOX3, ADAM19, ADAMTS9, AGL, AHNAK, ALAD, ALPK3, AMOTL2, ANGPT2, ANKDD1A, ANKRD1, ANKRD6, ANXA2, ANXA3, APLP2, APOL6, ARHGAP28, ARL4D, ASB5, ATPAF2, B3GNT2, B3GNT5,
BCAR3, BEST3, BMP2, BMPR2, CALCR, CAMK2D, CAMKMT, CAP2, CCDC141, CCKBR, CDC42EP3, CDH2, CDK6, CELF2, CER1, CFLAR, CHST3, CLIP1, CLMP, CLVS2, CNTNAP2, COL4A1, COL4A4, COL5A2, COLEC12,
CPE, CPSF1P1, CTSV, CXCR4, CYP26A1, DAAM1, DACT2, DLC1, DSCAM, DTNA, DUSP10, DUSP4, EDA, EDNRA, EFNA5, ELOVL2, ENC1, EOMES, EPHA2, EPSTI1, ERBB4, EXT1, FAM167A, FAM184A, FAM20A,
FAM89A, FBXO34, FERMT2, FGF17, FLNB, FLNC, FN1, FOSL2, FREM1, FST, FZD5, FZD8, GAB2, GATA4, GATA6, GCNT1, GLIPR2, GPR37, GPRC5C, GPSM2, GRAMD1B, HAS2, HERPUD1, HIPK2, HSPD1P11,
HYCC2, IER3, IFITM1, IGFBPL1, IL17RA, ITGA5, ITGA9, ITGAV, ITGB5, JCAD, KCNG1, KCNH8, KCNK12, KIFC3, KIT, KLF5, KLF6, KLF7, KLF8, KRT19, KRT8, LEFTY1, LEFTY2, LIFR, LIX1L,
LPGAT1, LRATD2, LRIG3, LRRC3, MACROH2A2, MAML3, MANEA, MCF2L2, MERTK, MGST2, MIXL1, MTUS2, MYADM, MYL7, MYL9, MYO3A, MYOCD, MYOF, MYORG, NBL1, NBPF12, NBPF14, NBPF9, NEBL, NFASC,
NFKBIA, NIBAN1, NODAL, NPPB, NRIP1, NTN1, NUAK1, NUDT4, NUDT4B, NUDT4P2, NXN, ONECUT2, OTX2, P3H2, PCBP4, PCDH10, PCDH7, PCSK7, PDE10A, PDLIM7, PDZK1, PERP, PHACTR2, PKP2, PLCE1,
PLK2, PLSCR1, PLXNA2, PLXNA4, PMEPA1, POU2AF1, PPFIBP2, PPM1K, PPP1R16B, PRAG1, PRSS2, PTGR1, PTPRM, RAB17, RASSF8, RCOR3, RHOBTB3, RNF152, RNF19A, ROR2, S100A10, S100A13, S100A14, S100A16, SEMA3E,
SEMA5A, SEMA6D, SERINC3, SERPINB9, SERPINE2, SETD7, SH3RF1, SHISAL2B, SLC1A1, SLC22A3, SLC2A3, SLC34A2, SLC5A3, SLC5A9, SLC7A5, SNHG33, SORCS1, ST8SIA4, STC1, SULF2, TAGLN, TAGLN2, TDRD7, TES, TLN2,
TMEM150C, TMSB15B, TNC, TNFSF14, TNRC18, TRIP10, TRMT44, TSKU, TTC3, TTN, TUT4, UNC13C, UNC50, VANGL1, VEGFA, VIM, VWF, WARS1, WLS, YPEL2, YPEL5, ZBTB10, ZNF571, ZNF792, ZSWIM5

Down-regulated or lower (250):
CUZD1, ZNF398, ITGA6, LPCAT1, NKAIN1, DNMT3B, SFRP2, FLT1, VAT1L, NRXN1, PHC1P1, SYT6, CHML, ARHGAP23, LRRC8D, AIF1L, CDCA7L, FAM131B, ERVMER34-1, SCNN1A, PRKG1, PBX1, AXL, PMEL, FAM171B,
H1-3, NLGN4X, NECTIN1, IGDCC3, SCD, LDHB, KCND2, FGFR1, NIN, CAMKV, SDC2, RRAGD, CCND1, RABGAP1L, CHEK2, PLEKHG4B, ARHGEF19, MCM4, EIF2AK4, ADD2, ECI2, PIMREG, CYP2S1, GGCT, ROBO1,
CYFIP2, PARP14, IVNS1ABP, PELI2, SEMA6A, CHGA, VSNL1, GNG12, SP4, EPHA1, ETV1, ZSCAN10, PEBP1, AASS, MET, PCDH18, ACAD8, STAT3, SESN3, P2RY1, LPAR3, CRYBG1, FDFT1, TRERF1, SALL2,
SLC39A10, RFLNB, FGF2, VWDE, USP44, GULP1, JAKMIP2, PDPN, CRABP1, HPS3, MCM3, PLEKHG3, PTPRZ1, ENPP1, ATCAY, TMX1, GLDC, JARID2, IGFBP4, SORBS2, PTMA, EDIL3, STMN3, CDYL, SOX2,
OAZ2, ATP1A2, STEAP2, FGFBP3, ADCYAP1R1, CTTNBP2, TMSB15A, MACC1, GNG4, DSEL, NELL2, ANOS1, SCG3, UBE2L6, KIF21B, EHMT2, TNIK, LMO3, PREX2, SAMHD1, ST6GALNAC3, FAT1, ZIC5, IDO1, FGFR4,
LDB2, RND3, DPYSL2, VASH2, OSBPL1A, WSCD1, CD9, B3GALT1, CARMIL1, DCLK1, SEPTIN3, TRIB2, NECTIN3, MFGE8, UNG, CEBPZ, ITPR2, ERBB2, ZNF589, RIPOR2, HDAC9, ZNF483, OLFML3, PPP3CA, MMP16,
GDPD2, RARG, HK1, COL14A1, UNC13A, RAB31, DENND11, LARGE1, SLC1A3, FREM2, MCM2, SORL1, GALNT7, ZFP42, DHFR, TERF1, FHIP1A, OLFM1, KDR, RIMS4, SORD, CSRP2, ACACA, SLC6A6, UGT8,
CD24, DUSP6, ELOVL6, PCDH11X, PLS1, PROM1, PFKP, ADAM22, CXXC5, MAD2L2, ZMYND8, SLC29A1, RRM2B, VCAN, MYCN, ALDOC, COL1A2, PCYT1B, RARRES2, TRIML2, POLR3G, AKAP1, LRAT, CDH1, CYB5A,
GPR176, IDH2, DRAXIN, SLC25A1, BNC2, FOXN3, PEG3, SLC7A8, HLA-DOA, TKT, CADPS2, SLC2A1, ZNF423, ITPK1, DSE, TBC1D4, SNRPN, HAPLN3, UNC5D, HTR7, TMEM26, IGSF1, TJP2, SLC18B1, KAT7,
PIP4P2, JPH4, ID3, CTSC, APELA, THY1, GRHL2, CLU, NFE2L3, HMGCS1, PSD3, PHC1, TCF4, PLP1, CNMD, UGP2, PLXDC2, POU5F1, SDC1, SEPHS1, PIP4K2A, DPPA4, ZBTB3, ALPL, PARP1

Study: GSE127201
